Organism: Homo sapiens
Source: Enrichr library RNAseq Automatic GEO Signatures Human
Set type: genes differentially expressed between conditions of a GEO RNA-seq study

Up-regulated or higher (250):
ABHD3, AC010970.2, ACAP2, AIMP1, AKAP9, ANKRD12, ANKRD49, AP000769.1, ARL5B, ARL6IP1, ASPM, ASPN, ATAD3C, ATG5, ATP8A1, ATRX, BBS9, BICC1, BMP8B, BMPR1B, BNIP2, BTBD9, C9orf72, CALM2, CAMKMT,
CAPN7, CAPZA1, CASP3, CCDC18, CCDC82, CCNA2, CCNC, CD164, CD47, CDK1, CHMP5, CNOT6L, COMMD1, COMMD7, COP1, COX5A, COX7C, CPSF3, CREM, CRISPLD1, CSKMT, CTD-2010I16.1, CXCL13, DCP2, DCPS,
DLGAP5, DPPA4, DYNC1I2, EEF1A1, EFCAB3, EFNA5, EIF2S2, EIF3J, EIF4A1, EIF5B, ERI2, ERO1B, FAM184B, FANCL, FAR1, FAU, FBXL13, FBXO33, FEZF2, FGF23, FKBP3, FMNL2, FOXF2, FPR3, FSD2,
GDPGP1, GHRL, GLRX5, GMFB, GNG12, GNPAT, GOLGA4, GPM6A, GUSBP9, H2BC12, H4C3, HCFC2, HECTD1, HEPACAM, HINT3, HMGB3, HMMR, IBTK, IDO1, IL6ST, IPO11, IPPK, ITFG1, JAK2, KTN1,
LPAR4, LPCAT2, LRAT, LRRC40, LYSMD3, MATR3, MBNL3, MED19, MIS18BP1, MKLN1, MOSMO, MRC1, MRPL19, MRPS35, MSX1, MTRF1L, MTRNR2L1, MTRNR2L12, MTRNR2L4, MTRNR2L6, MTRNR2L8, N4BP2, NCALD, NEDD1, NEK4,
NEK7, NEUROD2, NFXL1, NIPA2, NMD3, NPM1P40, NRIP1, PAK1IP1, PAPOLA, PCDH15, PDCD10, PDE5A, PDIK1L, PDSS1, PGAP1, PGM2, PIBF1, PLLP, POLE2, POT1, PPARA, PPP1CB, PPP1R3D, PPP3CB, PRRG3,
PSG2, PTCH2, RAB12, RANBP6, RASA2, RB1CC1, RECQL, REPS2, RGS1, RGS10, RLIG1, RNF138, RNF139, RNF14, RO60, RP11-124L9.1, RP11-2C24.9, RP11-325O24.5, RP11-380G5.3, RP11-38O23.4, RP11-641D5.1, RP11-777B9.5, RP11-864I4.1, RPL21, RPL39,
RPS27, RPS3A, RPSAP48, RRP15, S1PR2, SACK1A, SACK1B, SAXO6, SDCBP, SEL1L, SELENOS, SF3B1, SIAE, SINHCAFP3, SIRT1, SKIC8, SLC13A5, SLC18B1, SLC5A3, SLC66A1, SLC7A6OS, SMCHD1, SPG7, SRP9, SRSF6,
STAG2, STRBP, STUM, SYCP2, TAF1D, TAF9B, TAS2R64P, TAX1BP1, TBPL1, TDRD6, TDRP, TGFBR1, THUMPD2, TK2, TMED7, TMEM126B, TMEM42, TMEM65, TNFSF13B, TRIM23, TRIP4, TTK, TXNDC16, UBC, UBE4A,
UBLCP1, UHMK1, UQCR10, VBP1, WDR74, WRN, ZBTB41, ZBTB44, ZDHHC21, ZFHX3, ZMYM1, ZNF189, ZNF22, ZNF256, ZNF302, ZNF354B, ZNF354C, ZNF420, ZNF442, ZNF484, ZNF749, ZNF92, ZPR1, ZSCAN26, ZW10

Down-regulated or lower (250):
AC004813.1, ACADSB, ACOT11, ACSF3, ACTA2, ACTN4, AEBP1, AHDC1, AL023806.1, AL136097.1, ALG9, ARHGAP33, ARHGEF1, ARID1A, ARL8A, ARPIN, ATN1, ATXN2L, ATXN3, BBS5, BCAM, BCAS3, BCL9L, BHLHE40, BICRA,
BRD4, BUD23, C15orf40, C1QC, C1QTNF6, C6orf132, CA5A, CACNA1A, CALML4, CBFA2T2, CCL5, CD3E, CD68, CD74, CDK12, CDKL5, CEP89, CFL1, CHRNB4, CIC, CLASRP, CLDN15, CLK3, CLPTM1L, CMC2,
COL1A1, COL6A1, COTL1, CRTC2, CSF2RA, CTD-2369P2.12, CTSD, DOCK6, DOT1L, DPF2, DRC8, EGR1, EPN1, ERF, F8A1, FAM157A, FAM193A, FAM193B, FBRS, FCER1G, FCN1, FOXRED2, GALC, GATD1, GFOD3P,
GNAI2, GOLGA2, GP2, GTF2IP13, GUSBP3, HAUS5, HHLA1, HIVEP3, HNRNPUL1, IFITM2, IFITM3, IGF2, IGKC, IL32, INPP5B, IRF2, KCNB1, KDELR1, KDM6B, KIFC2, KLRD1, KMT2B, KMT2D, LA16C-431H6.6, LAT,
LENG8, LIMK1, LLNLF-176F2.1, LRCH4, LRRK1, LSAMP, LTBP3, LY6G5B, MARCKSL1, MBD6, METTL21A, MICAL2, MICAL3, MINK1, MNT, MT-ATP6, MT-ATP8, MT-CO2, MT-ND1, MT-ND2, MTCL2, MUC3A, MYH11, NCOA6, NCOR2,
NEGR1, NFIC, NLGN2, NOC2L, NPIPB15, NR4A1, NSUN5P1, NUCB1, NUPR1, OGG1, OTUB1, OTUD5, P3H1, PABPN1, PACS1, PBX2, PCSK5, PDE12, PEX26, PFN1, PHACTR4, PHLDB1, PIGL, PIP5K1C, PKM,
PLCXD1, PLEKHA4, PLEKHG2, PNPLA2, POGZ, POLR2A, POU2AF1, PPP1R9B, PRKD2, PROSER3, PRR12, PTCH1, PTGR2, PTMS, PTPN18, PTPN23, R3HDM4, RAB11B, RAB7A, RAI1, RCCD1, RCN3, RERE, RHBDF2, RNASE10,
RP11-1212A22.1, RP11-124L9.2, RP11-192H23.4, RP11-206L10.2, RP11-274B21.2, RP11-291L22.9, RP11-402K9.1, RP5-1000K24.2, RPL36, RRBP1, SAMD4B, SCAF1, SCAF4, SCGB3A2, SEC11A, SF1, SF3A2, SFT2D3, SH3BGRL3, SH3GL1, SHANK1, SHANK3, SIN3A, SIPA1L3, SLC12A5,
SLC22A20P, SLC27A1, SMG1P7, SMTN, SP2, SPAG7, SPDYE15, SRCAP, SRRM2, STAG3L3, SUPT5H, SYTL2, TAPBP, TCOF1, TEAD2, TECR, TLCD2, TLE5, TMEM127, TMEM255B, TMSB10, TMT1A, TNFRSF1A, TNK2, TNS1,
TP53I11, TRAPPC12, TRBV20-1, TRIM72, TRPM4, TTC7B, U2AF2, UBALD2, UBAP2L, UBQLN2, USB1, WASH5P, WBP2, WTIP, ZBTB4, ZBTB7A, ZC3H4, ZFP36, ZFP36L1, ZMIZ1, ZMIZ2, ZNF385A, ZNF669, ZNF746, ZNF827

Gene list: Formalin-Fixed Paraffin-Embedded Specimens Mining GSE74270 1
Study: GSE74270
